Cortex RNA M49 Module (Plum2) PMID26900923
Homo sapiens, Enrichr library HDSigDB Human 2021

Study: PMID:26900923
Set type: gene signatures collected for Huntington's disease research
Resource: https://www.hdinhd.org/

Genes (57):
CTDSP2, COPS7B, TOPORS, NFIL3, IFT54, ZCCHC2, CLDN15, PLA2G4C, ESCO1, PLK2, MIER3, IRS1, SC5D, ADCY7, PPM1D, GCC1, RBM24, HMGCR, FLVCR1, HSD17B7, RBM15, RAD54B, EDC3, ELF2, INHBB,
ZMYM5, RND3, PNRC1, RIOX1, DND1, NR4A2, FOXN2, TNFAIP3, MSANTD1, KLHL21, PHF13, SFT2D1, RILPL2, ZNF7, ZBTB9, RASL11A, MAML1, MSMO1, ZGLP1, LTO1, OTUD1, TATDN2, IL10RA, CNNM4, SPRY2,
ARMC7, SIAH2, SDE2, TAF5, IRF2BP2, SQLE, TSC22D2
